LJP006 HT29 24H-KIN001-043-1.11
Homo sapiens, Enrichr library LINCS L1000 Chem Pert

Set type: genes differentially expressed after treatment with a drug or compound
Resource: https://clue.io/

Up-regulated or higher (48):
RAI14, BNIP3, AGTR1, SRGN, WNT5A, CDKN2C, SLC44A4, TFPI2, ITGAV, CYP1B1, RARRES1, CCL20, BTG1, ADD3, SYBU, MAFF, VEGFA, FERMT2, CTBP2, TNFRSF21, SCN3A, CAV1, TRIB3, SERPINB2, HOXC6,
ANPEP, GRIA2, MYBL1, TIPARP, EPCAM, CASP7, CAV2, EMP1, SPARC, IL6ST, CXCL8, CSTA, GDF15, CFB, NR3C1, KANK1, GRB7, MMP3, CHN1, DNAJC12, GREM1, STC2, PID1

Down-regulated or lower (36):
ABCC5 AK4 ATP1B1 ATP6V1D AUTS2 C7 CD200 CREB1 CTNNAL1 CXCL12 DLK1 DUSP6 EIF1AY F13A1 FABP4 FABP5 FUT8 GPC3 HLA-DQA1 HOPX KDM5D MAN2A1 MUC5B PIK3CD PLA2G2A
PLAAT3 PLBD1 PTGIS RPS4Y1 SESN1 SLIT2 SNX7 SPINT2 SPP1 SPRY1 TGFB3
